# MCF7 WP1066 1ΜM 24H

Organism: Homo sapiens
Source: Enrichr library Sciplex Drug Perturbation Signatures 2025
Set type: genes differentially expressed after treatment with a drug or compound
Resource: https://jaspar.elixir.no/

Up-regulated or higher (496):
AAK1 ABCA5 ABCC5 ABCF1 ABHD12 ACAP2 ADAM10 ADAMTS19 AFF1 AHNAK AKAP13 ALCAM ALG3 AMZ1 ANK3 ANKRD28 AP1B1 AP1G1 AP2M1 APP APTX ARB2A ARFIP2 ARHGAP12 ARID1A
ARID2 ARID5B ARL15 ARRB1 ASTN2 ATAD2B ATG7 ATL2 ATOSA ATP1A4 ATP1B1 ATP8A1 ATP9A ATRNL1 ATXN1 B4GALT1 BAZ2A BAZ2B BCAS1 BCAT2 BICD1 BOLA1 BRAF BRI3BP BRWD3
BSG BTBD7 CALCR CALU CAMK2G CAMSAP2 CAND1 CANX CAP1 CAPN8 CAPZA1 CBX4 CCDC6 CCSER1 CD151 CD63 CD9 CDC14A CDC42EP4 CDK7 CEACAM5 CEACAM6 CEP95 CERS2 CFAP161
CKAP2 CKAP4 CLDN4 CLIC4 CLIP1 CLSTN1 CLU CMBL CMTM8 CNKSR3 CNNM1 CNOT2 COA1 COQ10B COX19 CREB3L2 CROT CSPP1 CSTPP1 CTDSPL2 CTSD CXXC5 CYP24A1 CYRIB CYTH2
DBF4 DCDC2 DDAH1 DDI2 DDX46 DFFA DHCR7 DIP2C DLG5 DNAJB14 DNAJC1 DRAM1 DSCAM DSPP DSTN DYNC2I2 EAF1 ECD EIF4G3 ELOVL2 EMC3 EMP2 ENSA ERCC1 ERGIC2
ERGIC3 ERRFI1 ESR1 ESYT1 ETV6 EZR FADS2 FAF1 FAF2 FAM193A FAR1 FDPS FLNB FN1 FOXA1 FOXO3 FOXP1 FPGS FRYL FTH1 FXYD3 GALNT3 GALNT6 GATAD2B GDE1
GIPC1 GLCCI1 GNB2 GNGT1 GOLGB1 GON4L GPHN GREB1L GTF3A H2AC6 H2BC15 H2BC5 H3-3B HAUS1 HECW2 HERC4 HIF1A HIVEP1 HIVEP3 HNRNPF HS3ST3A1 HS6ST3 HUWE1 ICMT IGFBP4
IGFBP5 IMMP2L IMPDH1 IPO7 IQCN IRF2BPL IRS2 ITSN2 KCMF1 KCTD20 KDM5B KDM6A KIAA0319L KLF6 KMT2A KRCC1 KRT8 LAMP2 LAMTOR1 LARGE1 LDLR LGALS3 LITAF LMCD1 LMNA
LNX2 LOC102724023 LPGAT1 LPIN2 LPP LRBA LRRFIP1 LURAP1L MACF1 MADD MALRD1 MAN1B1 MANBA MAP2K1 MAP3K14 MAP4 MBOAT7 MCF2L MEIS1 MELK METTL2A METTL6 MLH3 MLLT10 MLLT3
MLLT6 MMAB MORF4L2 MPHOSPH9 MPP7 MRRF MTCL2 MTMR12 MTSS1 MUCL1 MYADM MYH9 MYL12A MYLIP MYO5C MYOF NAA40 NAV1 NCKAP5 NCOA3 NCOA4 NECAB1 NECTIN2 NEDD9 NFAT5
NHSL1 NNT NOD1 NOS1AP NPEPPS NR3C1 NRCAM NRG3 NRIP1 NRP1 NSF NT5DC3 NUDT19 NUP88 NUSAP1 OSBPL10 OSGIN2 P4HB PABPC1 PALLD PAN3 PARD6B PARK7 PAWR PCNX1
PCYT1A PDCD4 PDCD6IP PDE4D PDIA3 PDK3 PEDS1 PGCKA1 PGP PGR PHF21A PHIP PHKB PIGB PIK3C2A PIK3R1 PKIB PKM PLBD2 PLCB1 PLEKHA1 PLEKHH1 PLOD2 PLS1 PLXNB2
PNKD POLE3 POLG2 PPDPF PPFIA1 PPM1H PPP1R13B PPP2R2A PPP2R5E PPP3CA PRAG1 PRKCE PRKCH PRKCI PRLR PRXL2A PSD3 PSMA4 PSMA5 PSMD2 PSMD6 PTGR1 PTMS PTPRG PTPRK
PUM1 RAB10 RAB31 RAB3GAP1 RABEP1 RACK1 RAD23A RAI1 RALGAPA2 RALGPS1 RANBP17 RANGAP1 RAP1B RAPH1 RBCK1 RBM47 RBMS1 RCAN2 RCC2 RDX REPS2 RFX3 RGS22 RGS6 RHEB
RHOBTB3 RIC1 RMND1 RNF24 ROCK2 RPL29 RPLP0 RPS13 RPS18 RPS19 RPS3 RTKN2 RTN3 SASH1 SCAPER SCD SCUBE2 SCYL2 SDC4 SDCCAG8 SEC11A SEC23A SEC63 SEL1L SEMA3C
SEMA4B SERINC3 SERPINA3 SESN2 SETD1B SFSWAP SFTPA2 SGPP1 SH3BP5 SHLD1 SHTN1 SIDT1 SIK2 SINHCAF SIPA1L1 SKP1 SLA2 SLC12A2 SLC19A2 SLC22A23 SLC25A25 SLC25A29 SLC30A5 SLC30A9 SLC35B2
SLC39A6 SLC4A2 SLC75A1 SMG1 SMG7 SMIM14 SNX14 SPAG9 SPNS1 SPOPL SPTBN1 SPTSSB SRP14 SRSF4 SRSF5 SSBP2 SSH2 STAT3 STIL STRN3 STX12 STX5 SULF2 SUSD6 SYAP1
SYMPK SYNE2 TAC4 TAOK1 TAPBP TBC1D9 TCF12 TESK2 TET3 TEX14 TFF1 TFF3 TGFBR1 TGIF1 THOC2 THRAP3 THSD4 TM9SF4 TMEM150C TMEM165 TMTC2 TMX4 TNFRSF11B TNRC18 TPD52L1
TPM4 TRIB3 TRIM28 TRIQK TRPC4AP TRPS1 TSPAN14 TSTD1 TTLL10 TUBB TUBGCP2 TUFT1 TXNRD1 UBE3A UFC1 UFL1 UGDH ULK4 UNK UQCRC1 VAV3 VEZT VMP1 VRK3 WASF2
WASHC2C WDR20 WDR81 WWP1 YIPF2 YIPF4 YWHAE YWHAZ ZCCHC14 ZCCHC7 ZDHHC17 ZER1 ZFP36L1 ZFPL1 ZFYVE1 ZHX3 ZMIZ1 ZNF106 ZNF496 ZNF708 ZNF75D

Down-regulated or lower (499):
ABCA12 ABCB9 ABI1 ABL1 ABR ACBD6 ACTG1 ADCY1 ADGRV1 ADIPOR2 ADNP AFAP1 AFF4 AGAP1 AGR2 ANKFY1 ANKIB1 ANKRD11 ANO6 ANXA2 APBB2 APOOL APPBP2 APRT ARFGEF2
ARHGAP10 ARHGEF11 ARID1B ARIH1 ARMC8 ARSG ASCC3 ASPM ATAD2 ATG10 ATP2B1 ATP2B4 ATRN ATXN7 AUTS2 AXIN1 BARD1 BAZ1A BAZ1B BCAS3 BCAS4 BICRAL BLTP1 BMPR1B BPTF
BRD10 BRD4 BTG1 CALM1 CAPRIN1 CAPZB CBL CBX5 CCND1 CCT3 CDK13 CDK19 CENATAC CENPP CEP152 CEP350 CEP89 CFAP44 CFDP1 CHD6 CHD7 CLASP1 CLEC16A CLMN CLTA
CMC2 CNTRL COP1 COX7A2 CPT1A CREB1 CSE1L CSNK1G1 CSNK2A2 CTBP2 CTCF CTNND2 CTPS2 CUL5 CUX1 CYB561 CYBA CYP1B1 DARS1 DCAF7 DCAKD DCTN5 DDX17 DDX27 DDX6
DENND10 DENND1B DENR DGKE DGKH DHX9 DICER1 DIP2B DLC1 DLGAP5 DNAAF9 DNAJA1 DNAJC22 DOCK9 DOP1B DST DTNA DTNB DYNC1H1 DYNC1LI2 DYRK1A ECE1 ECPAS EEF1A2 EEF2
EIF2AK2 EIF3H EIF3I EIF4G1 ELF2 ENO1 EPB41L2 EPHA7 EPN2 EPS15 EPS15L1 EXOC4 EXOC6B FAM168A FAM174B FAM193B FAM217B FANCI FAU FBXL18 FBXO11 FER FKBP15 FLNA FLOT2
FMN1 FNDC3B FOXC1 FOXJ3 FOXK1 FOXO1 FTO FZD6 G2E3 GABPB2 GALC GALNT10 GAPDH GATA3 GATAD2A GFOD1 GFRA1 GID8 GLB1 GLYR1 GNA12 GNA14 GNAS GNPDA1 GNPTAB
GOLGA4 GPATCH8 GPHRA GRB2 GRHL2 GSE1 GTF2IRD1 HADHA HEATR1 HMBS HMG20A HNRNPA1 HNRNPC HNRNPLL HNRNPU HOMER2 HP1BP3 HSP90AA1 HSP90AB1 HSPB1 IDI1 IFI6 IFITM3 IGF1R INPP4B
IST1 ITGAV ITGB1BP1 ITPR2 IVD JARID2 JMJD1C KARS1 KAT6B KAZN KCNK1 KCTD3 KDM3B KDM4C KDM5A KMT2C KMT2E KPNA3 KRT18 KRT19 KYNU LANCL2 LAP3 LARP1 LARP4
LARP4B LDLRAD4 LGALS3BP LNPEP LOC112694756 LPCAT1 LRP1B LRRC58 MAML3 MAPK1IP1L MARCHF1 MAST4 MB21D2 MBTD1 MCM7 MCU MDM2 MED13L MEGF9 MGMT MICU1 MIPOL1 MIS18BP1 MKI67 MKLN1
MNX1 MREG MTMR3 MYL6 MYO16 MYO1B MYO1E N4BP2 NAA15 NCOA2 NDUFB7 NFATC3 NIBAN2 NIPAL2 NIPBL NLN NPLOC4 NSD1 NSD3 NSMCE1 NSMCE2 NT5C2 NT5DC1 NUCKS1 NUDCD1
NUFIP2 NUMA1 NUP153 NUP210 NUP214 NUP98 NXNL2 PA2G4 PACS2 PBRM1 PBX1 PCDH7 PCLO PCSK6 PGK1 PHF14 PIEZO1 PIP4K2A PITPNB PITPNC1 PKP4 PLEC PLEKHA5 PLEKHB2 PLXNA4
PMEPA1 PMS1 POLK POLR1A POTEF POU2F1 PPIB PPIG PPP2R3C PPP2R5A PRC1 PRELID3B PRKAR1B PRKDC PRPF40A PRR11 PRRC2B PTGES3 PTMA PTPDC1 PTPN3 PTPRE PURB PUS7 PXDN
R3HDM2 RAB11FIP3 RAB1A RAB22A RAB3GAP2 RAB7A RAD51B RAD51C RALY RAPGEF1 RASSF8 RB1CC1 RBM14-RBM4 RBPJ RBPMS RCL1 RERG RHOA RMDN1 RNASE3 RNASEH1 RNF130 RNF213 RNF216 RPL15
RPL21 RPL26 RPL28 RPL3 RPL32 RPL35 RPL37 RPL37A RPL38 RPL7 RPLP2 RPRD2 RPS10 RPS11 RPS14 RPS2 RPS23 RPS24 RPS25 RPS27L RPS6 RPS8 RPS9 RPSA RSF1
RSRC1 RUNX1 RUVBL2 RYK S100A10 SAPCD2 SBF2 SCAMP2 SCD5 SDC1 SDK1 SENP6 SEPTIN9 SERBP1 SERP1 SF3B2 SFPQ SHANK2 SIPA1L3 SLC24A3 SLC38A1 SLC7A2 SLC9A7 SLCO3A1 SMARCA4
SMC3 SMC4 SMURF1 SND1 SNW1 SON SOS1 SOX4 SP100 SPATA17 SPATS2L SPIRE1 SPOP SRPK2 SRRM1 SRRM2 STAT1 STAT5B STAU1 STK10 STX8 STXBP5 SUPT16H SYCP2 SYNJ2BP
SYTL2 TACC3 TANC2 TAOK3 TASOR2 TAX1BP1 TBC1D12 TBL1X TCERG1 TCF7L2 TENM3 TET2 TFDP2 THADA THBS1 THOC7 TIAM1 TKT TLE1 TLK2 TMED9 TMEM131 TMEM131L TMEM178B TMEM209
TMEM64 TMEM9 TMOD3 TNRC6A TOM1L2 TOMM20 TOP1 TOP2A TPST1 TPT1 TRIM25 TRIM33 TRMT112 TXN2 UACA UBC UBE2D3 USP25 USP32 USP34 USP6NL USP8 UST UXS1 VCP
VPS13C VPS41 VPS51 VPS53 VSIG10 WWC2 XKR6 XPO7 XPOT XRCC5 XRN1 XYLT1 ZFC3H1 ZIC1 ZNF121 ZNF217 ZNF236 ZNF292 ZNF33A ZNF609 ZNF644 ZNF652 ZNF680 ZNF75A
